KU-C104126N
Homo sapiens, Enrichr library LINCS L1000 Chem Pert Consensus Sigs

Set type: genes differentially expressed after treatment with a drug or compound
Resource: https://maayanlab.cloud/sigcom-lincs/#/Download

Up-regulated or higher (246):
A2M, ACAA2, ACAT2, ACOT9, ACOX2, ACTA2, ACVR1B, ADGRL2, ADIRF, AGPAT5, AK4, AOC3, APOD, ARHGAP15, ARHGDIB, ARMCX2, BLNK, BMP2, BMP6, BPHL, C7, CALML3, CCL18, CCL19, CCN2,
CCND2, CCNF, CD52, CD93, CD99, CDC42, CDK14, CDK6, CDKN1B, CDR2, CEACAM1, CFD, CHRDL1, CHST7, CKAP4, CLIC1, CLU, CORO1A, COX7A1, COX7A2, CPE, CRABP1, CREB3L2, CRK, CRYBG1,
CSGALNACT1, CTSC, CTSZ, CX3CL1, CXCL1, CXCL13, CXCL14, CXCL3, CYTL1, DCXR, DENND2D, DKK3, DMAC2L, DNAJC12, DNAJC15, DNAJC3, DNMBP, DOCK4, DYNC1I2, DYRK3, EHD4, EIF4G1, EIF5B, ELF5, EMCN,
EMP2, ENOPH1, EPHA3, EPHA4, ERG, ERP29, ETS1, F2R, FABP1, FABP5, FCGBP, FERMT1, FKBP11, FKBP5, FLRT3, FRZB, FST, GAS2, GIMAP6, GLIPR1, GNA11, GNA15, GPM6B, GPX2, GSTO1,
GUCY1A1, HAT1, HGF, HLA-DPA1, HMGB2, HOPX, HSD11B1, HTRA1, ICAM2, ID3, IFI44, IFI44L, IL13RA2, IL1B, IL1R1, INSR, ISG20, ITGA2, ITPR1, JAG1, KCNN4, KCTD12, KLHL21, KRT14, KRT15,
KRT5, LAMB3, LEFTY1, LGALS3, LPAR6, LPL, LRRC17, LRRC8B, LRRFIP1, LSM5, LTF, MAFB, MAOA, MCAM, MCTP1, METTL8, MFAP4, MGP, MMP7, MMP9, MSN, MUC2, MYH11, MYO5C, MZB1,
NAA15, NDNF, NEBL, NEFH, NFIB, NGRN, NPY, NR2F2, NR2F6, NT5C2, NT5DC2, NUCKS1, OASL, ORM1, PARM1, PBX3, PDCD4, PDIA3, PEBP1, PEG10, PEG3, PER2, PKP1, PLAC8, PLBD1,
PLN, PLVAP, PON3, PPARG, PPP1R13B, PPP2R3C, PPP3CA, PPT1, PTGER2, PWP1, RBMS1, RFX5, RGS5, RNPS1, ROBO1, S100A2, S100P, S1PR1, SCGB2A2, SDC2, SEC31A, SELE, SENP6, SERPINA3, SERPINB5,
SERPINF1, SETBP1, SFPQ, SH3BGRL, SH3TC1, SHLD2, SKP1, SLC35F2, SLC39A8, SLC43A3, SNRPF, SNRPG, SOWAHC, SPARCL1, SPINK1, SRPX, STEAP3, SUV39H1, TACSTD2, TANK, TBC1D9, TCF21, TCIM, TENT5A, TFPI,
TGFBR2, TGFBR3, TGIF2, THBD, TLR4, TM4SF1, TMED2, TRIM29, TSPAN8, TSPYL5, TXNDC15, TXNDC9, UBE2I, VAMP8, VWF, WASHC3, WASL, WFDC1, WWTR1, ZC3H4, ZWILCH

Down-regulated or lower (246):
ABCA2, ABCC3, ABCC4, ACAD8, ACADVL, ADAM10, ADCY1, ADM, AKR7A2, ALG8, AMOTL2, ANXA3, APLP1, ASNS, ASRGL1, ATF3, ATP6V1D, BAD, BASP1, BCL2L1, BDNF, BEX3, BTBD3, C1R, C1S,
C3, CA11, CA2, CALCOCO2, CALM3, CAPN3, CAPRIN2, CBX1, CBX4, CCL2, CCN3, CCNG1, CCNL1, CCNL2, CD164, CD3E, CDK18, CDK5RAP3, CDKN1C, CEMIP, CFB, CFI, CHAC1, CHI3L1, CLC,
CLIC3, CLIC5, CLNS1A, COL11A1, CSTF2T, CYCS, DAB2, DCAF8, DDIT4, DENND4B, DEPTOR, DLD, DMPK, DNAJA1, DNAJA3, DUSP2, EEF1A2, EIF2S2, ELP1, EMID1, EML3, EMX2, ENO2, ENPP4, EPN2,
ESRP1, EXOC3, EYA2, F12, FAM193B, FBXO11, FCER1A, FGF1, FGF9, FKBP1A, GABBR1, GABRE, GAD1, GALNT12, GDF15, GDI1, GFRA1, GJA1, GNG12, GPI, GRAMD2B, GREM1, GRIA2, GSDMB, GSTA1,
HAVCR1, HILPDA, HLA-G, HOXB2, HOXB6, HOXB7, HPGD, HSDL2, HSPA12A, HSPA6, HSPA8, IER5, IFITM1, ITPR3, KAT2B, KCNK3, KDM3A, KLF10, KLK11, LAPTM4B, LGALS3BP, LIMA1, LMO2, LOX, LOXL2,
LPAR1, LRIG1, LSR, LY6E, LYPD1, MAGEB2, MAP7, MEIS1, MET, MFAP3L, MFAP5, MLPH, MPPED2, MSLN, MSX1, MTCL1, MUC16, MYBL1, MYRF, NDFIP1, NEO1, NKX2-2, NLRP2, NNMT, NPAS3,
NPR3, NRIP1, NT5E, NXN, P4HA1, PAK1, PAM, PDLIM5, PDP1, PFKFB3, PFKM, PGGHG, PILRB, PKM, PLEKHA5, PLEKHB1, PLK2, PLOD2, PLPP2, PNMA2, PODXL, PPBP, PPP1R15A, PRAME, PRKAR2B,
PRKCA, PSG5, PSMB9, PTGS1, PTK2, PTPN3, QPCT, RBM6, RGS2, RNH1, RPIA, RSAD1, RTN2, SALL1, SAMD4A, SCAF4, SCD, SCD5, SCGB1D2, SCGB2A1, SEMA3C, SEMA5A, SERPINB2, SERPINE2, SGK1,
SH3GL3, SH3GLB2, SH3YL1, SIAH2, SIK1, SLC1A1, SLC2A1, SLC2A5, SLC48A1, SLC4A4, SMYD3, SOX17, SPRED2, SPRY1, STC2, STXBP6, TAL1, TALDO1, TCN1, TFF3, TFPI2, TFRC, TIMM9, TLN1, TLR3,
TNFRSF11B, TNFRSF21, TNFSF10, TNFSF9, TNNT1, TOX, TPBG, TPD52L1, TPP1, TRAM1, TSPAN13, TUBB4A, UBE2A, VAMP1, VGLL3, VLDLR, WASF1, WFDC2, WNT5A, ZBTB18, ZIC1
